Organism: Homo sapiens
Source: Harmonizome dataset NIBR DRUG-seq U2OS MoA Box Gene Expression Profiles
Set type: drug perturbation
Association: gene-drug perturbation associations by differential expression of gene following drug perturbation
Measurement: gene expression by RNA-seq

Increased expression (4):
- ERVW-1 (endogenous retrovirus group W member 1, envelope)
- LGALS1 (galectin 1)
- NDUFA11 (NADH:ubiquinone oxidoreductase subunit A11)
- RPL36 (ribosomal protein L36)

Decreased expression (1):
- PMEPA1 (prostate transmembrane protein, androgen induced 1)

Set: AB-25-MR13_1uM
Dose=1uM, 5-(5-Methoxypyridin-3-Yl)-3-Methyl-8-[(Piperidin-4-Yl)amino]-1,2-Dihydro-1,7-Naphthyridin-2-One, ATAD2 inhibitor targeting ATAD2 (Novartis, 91820725)
Link: https://pubchem.ncbi.nlm.nih.gov/compound/91820725
